Organism: Homo sapiens
Source: Harmonizome dataset NIBR DRUG-seq U2OS MoA Box Gene Expression Profiles
Set type: drug perturbation
Association: gene-drug perturbation associations by differential expression of gene following drug perturbation
Measurement: gene expression by RNA-seq

Increased expression (6):
RPS18, RPL35, PPDPF, RPL18A, RPS19, RPL28

Decreased expression (3):
- PPME1 (protein phosphatase methylesterase 1)
- HEG1 (heart development protein with EGF like domains 1)
- SAFB (scaffold attachment factor B)

Set: AD-12-YF12_0.1uM
Dose=0.1uM, Umbelliferone, Carbonic Anhydrase Type XII Inhibitors;Cyclooxygenase-2 Inhibitors;Carbonic Anhydrase Type IX Inhibitors;Antioxidants targeting CA9, CA12, PTGS2 (Novartis, 5281426)
Link: https://pubchem.ncbi.nlm.nih.gov/compound/5281426
